PHTF2
Homo sapiens, Harmonizome dataset LINCS L1000 CMAP CRISPR Knockout Consensus Signatures

putative homeodomain transcription factor 2.  (NCBI Entrez Gene Database, 57157)

Link: https://ncbi.nlm.nih.gov/gene/57157
Set type: gene perturbation
Association: gene-gene associations by differential expression of gene A following perturbation of gene B
Measurement: gene expression by L1000 assay

Increased expression (249):
ADI1, S100P, IFI27, S100A8, S100A9, CXCL8, IFI6, LCN2, RHOB, S100A7, RB1, NEBL, PCK1, TKTL1, CD9, ZIC1, H2AC6, SLC12A2, KLK6, SERPINA3, PI3, SCGB2A2, CEMIP, KRT23, THBS1,
ADM, KLK10, PCNA, MME, CIAO3, MX1, SCRG1, LYZ, HMGCS1, ISG15, LTF, MAL, DRC9, SRGN, CLU, BBOX1, HSPA2, RCAN1, KRT5, PRG2, TPM4, MT1X, BCL2A1, IGFBP2, CHST15,
CKS2, FOSB, GBA3, HBB, MT1G, SAT1, MAB21L2, RCBTB2, NEFH, SLC1A1, IGFBP5, DNTT, MT1M, PPA1, NQO1, IVNS1ABP, PMP2, AQP1, SERPINB1, EIF5, EHF, ATF3, ISG20, INHBB, DMTF1,
TRIM29, KLF2, IFIT1, H2BC5, PSAP, CLC, SLC47A1, LGALS4, BPHL, MMP1, DAAM1, SELE, AOPEP, SOX9, PTBP2, PPBP, MT1F, CCP110, GPX1, PHF11, OLFM4, TCF7, TUBB2A, EFNB2, KANK1,
IFT20, MCAM, DPEP1, RNASE2, F3, GATM, MT1H, AOC1, GJA1, SPOCK1, PAH, KLK11, DKK1, ERP44, MCUR1, PYCARD, PDE8B, KRT15, CYBA, FRMD4B, DNAJC15, DEPP1, DNAJB9, SRC, DOK5,
IFI44L, CRIP1, APOLD1, YPEL5, SAR1B, NDUFB7, GPX2, F12, CXCL1, NFIL3, MYO1C, TCL1A, VCAM1, NRIP3, ADA, RND3, ADH5, NPIPB3, JAG1, FGF1, NCF4, GLYAT, NEAT1, IER3, ZHX2,
HCK, LY75, STEAP1, SULF1, ASAP2, FERMT2, OSTF1, PTGDS, MT1HL1, ARG1, TFRC, SNCAIP, AMIGO2, EFHD1, ASS1, BID, CSTA, SLC26A3, PLSCR1, TFF1, MDK, VAMP8, MBOAT2, ITGB4, TGFB2,
GCLM, CRIPT, AHNAK2, PRSS21, HSPA1A, MX2, VPREB1, RGCC, EGR1, MAOB, ERI2, HTRA1, MAB21L1, SLC6A14, BMP7, GFAP, MUC2, BCAS1, NTRK2, GATA6, LIPC, GPRC5A, SIGLEC15, LST1, GLUL,
ANGPT1, S100A12, MPO, RABEPK, BCL11A, ATP8B1, EAF2, BHMT, SLC35A3, H2BC12, CX3CR1, KLHL24, JUN, IL33R, DSTN, MMP3, AOX1, ZNF160, PLPPR4, DERA, CDC45, ALDH1L1, EVI2A, KRT7, RUBCNL,
ZNF721, HLA-B, FNBP1L, DEFA4, SLC17A1, GNG4, TMEM100, BTF3P11, FOXC1, TMEM14B, GOLT1B, KLK5, TXN, AKAP9, MZB1, GSTO1, MDM2, RUNX1, TSC22D3, PSMB9, DYNC1I2, GTF2H3, KLK7, CTSD

Decreased expression (250):
NFKBIE, TLCD3A, CHP1, ITM2A, ID1, CYP4B1, SIRT3, BEX3, PRKCB, WT1, FGG, KRT18, ASPN, LAPTM4B, IFITM1, SYNE1, MMP2, GNAS, OLFM1, SFRP1, MECOM, TGM2, SLC7A8, MAN2A1, IL32,
CCND2, CCL4, ADGRG2, SCNN1A, SELENOP, CACNA2D2, ABHD4, HMG20B, CLEC2B, HOPX, ADGRF5, ACAD8, TNNC1, MDFIC, CYP2B6, AP2A2, TMT1A, CTDSPL, DAPK1, RERE, TNNT1, TTN, A2M, PLAGL1, ESYT1,
NFIC, WFDC2, ST6GAL1, TOX, SETD5, TRIB3, MGLL, MCTP2, NIT1, GPC3, IL10RA, CELF1, ADARB1, PTGIS, ARG2, OSBPL10, SOBP, TSPYL5, CADM1, CDA, SLIT2, KANK2, SCG5, NR2F2, SMARCC2,
ITPR3, TBC1D16, NUCKS1, RUNX3, IFITM2, PPARG, CAMKK2, ZMYND8, NETO2, USP13, EGR2, CBX5, IL27RA, STUB1, SFTPB, PLSCR3, BCHE, STK25, PEG3, CBS, CAMK1, PDGFRL, CCL5, ALB, AP3D1,
GSPT2, ADGRL2, MBTPS1, RBM47, ARHGEF3, ADCY3, GLG1, IMPA2, COL4A5, CA11, JARID2, SFTPA2, ABCA3, CILP, USP22, DNMT1, LAMA2, CADPS2, ZNF589, LTA4H, GALNT11, CBX6, DPYSL3, CDC20, CTNNAL1,
ADAT1, GZMK, ARHGAP44, GOLM1, ANKRD11, DCP1A, FZD6, EIF5B, ATP2A2, RPS6KA2, ACTC1, AMMECR1, PHACTR2, TCEAL9, CASP10, EIF4H, PDZD2, AMPD3, HYOU1, FLRT2, MN1, MGRN1, TBL1X, GYS1, EXOC7,
C2CD5, GNA11, THOC2, STK26, NPC1, PAFAH1B1, MAN1C1, KIF20A, PTCH1, INPP4A, DUSP2, PCDH17, TNFAIP8, CCDC92, DCPH1, THYN1, SFTPC, PGC, PDE2A, SHMT2, HMGN3, AQP3, DHRS2, SPRY1, ABHD6,
RNF144A, SC5D, CCL19, SALL2, ASPH, SFRP4, DEGS1, ACTA1, ACTB, P4HTM, ATP6V0E2, PMM2, NOVA1, BTG2, CARM1, INPP5A, CD8A, MFAP4, GTF3C1, RBPJ, NAP1L2, GMCL1, TPBG, ADO, TRAPPC4,
HLA-DPA1, CLUHP3, SLC39A6, SGPP1, ELN, SMARCA1, BTBD3, FABP7, GIMAP5, ITK, NISCH, PFN2, SRD5A1, PNKP, MICAL2, LPCAT1, CDK5R1, NAA15, GUSB, GPR183, PXDN, CHD7, NR2F1, ABHD17A, PIP4K2A,
FABP4, BCL11B, SERPINI1, OSMR, LARS2, ITPR1, CHST12, NLRP2, DNPH1, SLC29A1, PSMB5, TNFAIP3, SPG7, FGF9, RPS4Y1, ID2, ZBTB16, PGBD5, PLEKHA1, DEAF1, TNPO3, ENC1, SPINK1, DUSP7, FBLN5
